LJP006 MDAMB231 24H-CGP-60474-3.33
Homo sapiens, Enrichr library LINCS L1000 Chem Pert

Set type: genes differentially expressed after treatment with a drug or compound
Resource: https://clue.io/

Up-regulated or higher (158):
A2M ABCA1 ACKR1 ADA ADD3 ADH1B ADI1 ADIPOQ ADIRF ALDH5A1 AMFR ANXA1 APOD AQP1 ASPN BBLN BSG BTG2 C1R C1S C3 C7 CADM1 CAV1 CD3D
CD4 CD84 CD8A CES1 CETN2 CFD CFI CLEC7A CLU COL11A1 COL1A2 COL3A1 COL4A5 COL5A2 COL6A1 CPA3 CPM CSTA CTSZ CXCL13 DHRS2 DKK3 EGR1 ENPP2 EPAS1
ERBB4 ESR1 FABP4 FAM107A FBLN1 FCER1G FHL1 FMO2 FOLR1 G0S2 GAA GADD45B GATAD1 GOLGA8A GPM6B GPNMB GUCY1A1 GUCY1B1 GUK1 GUSBP3 HIP1 HLA-DPA1 HLA-DQA1 HTRA1 ID4
IGFBP2 IGFBP3 IGHM IL1R1 IL2RG IL7R ITGAV ITM2A ITM2C KLHL24 LGMN LTBP1 LYN LYZ MAGEA3 MAGEA6 MAN1A1 MDFIC ME1 MEIS1 MEIS2 MT1F MXI1 MXRA5 MXRA7
NHERF1 NOTCH3 NPR3 NTS NUPR1 PIK3C2B PLIN1 PLS3 PLVAP PON2 PRKCQ PROS1 PTGDS PTGS1 PTPRC QPRT RAPGEF5 RARRES2 RBP1 RBP4 RCBTB2 RGS5 SCG5 SEL1L3 SELENBP1
SELENOP SERPINA1 SERPINF1 SERPING1 SH2D1A SKP1 SLC39A6 SLPI SNAP25 SPARCL1 STC1 STK38L SULF1 TAGLN TCF4 TEK TF TFPI2 TNS1 TPGS2 TRA2A TRBC1 TSPAN12 TSPAN13 TSPAN6
TSPAN7 TTC3 TYROBP VTCN1 VWA5A VWF WNT5A XIST

Down-regulated or lower (92):
ADRB2, ARF6, ATP1A1, ATP1B1, ATP2A2, AURKA, BAG3, BLMH, CAB39, CALML5, CANT1, CCNA2, CCNB2, CDC20, CDC25A, CDC25B, CEACAM5, CLTA, CYP1B1, DNAJA1, DNAJA3, DNAJB1, DNMBP, DUSP4, DUSP6,
F2RL1, FBL, FOSL1, FZD7, GINS1, HSPA8, IMPA2, IRS2, JADE2, KIF20A, KLF4, KRT7, LASP1, LBR, LMNB1, MAP4K4, MAPKAPK2, MARCKS, MELK, MTCL1, MYO10, NET1, NKX3-1, NOTCH2, NUP62,
OPN3, OXA1L, PCNA, PDE4B, PFKP, PKM, PLAC8, POLE2, PPP1CC, PPP3CA, PTX3, PUM1, RAD23B, RAE1, RNPS1, S100A7, SAP30, SCAND1, SLC16A3, SLC43A3, SLC7A1, SOX9, SPP1, SPRY2, SRSF5,
SUV39H1, TCN1, TFAP2C, TIMM9, TIPARP, TNFRSF10B, TOP2A, TRAM2, TUBA4A, TXNRD1, UBE2C, UGCG, UGT2B17, USP1, USP22, VAPA, YTHDF1
